Organism: Homo sapiens
Source: Harmonizome dataset LINCS L1000 CMAP Signatures of Differentially Expressed Genes for Small Molecules
Set type: small molecule perturbation
Association: gene-small molecule associations by differential expression of gene following small molecule perturbation
Measurement: gene expression by L1000 assay

Increased expression (75):
- 1060P11.3
- ADD3 (adducin 3)
- ALDH5A1 (aldehyde dehydrogenase 5 family member A1)
- ANXA1 (annexin A1)
- APOBEC3G (apolipoprotein B mRNA editing enzyme catalytic subunit 3G)
- ARL4C (ARF like GTPase 4C)
- BCL11A (BCL11 transcription factor A)
- BLNK (B cell linker)
- BSG (basigin (Ok blood group))
- BTG3 (BTG anti-proliferation factor 3)
- CADM1 (cell adhesion molecule 1)
- CALD1 (caldesmon 1)
- CAPN2 (calpain 2)
- CAV1 (caveolin 1)
- CAV2 (caveolin 2)
- CCNA1 (cyclin A1)
- CKB (creatine kinase B)
- CLC (Charcot-Leyden crystal galectin)
- COL1A2 (collagen type I alpha 2 chain)
- COL5A2 (collagen type V alpha 2 chain)
- COL6A1 (collagen type VI alpha 1 chain)
- COL6A2 (collagen type VI alpha 2 chain)
- COLEC12 (collectin subfamily member 12)
- CTSZ (cathepsin Z)
- DKK3 (dickkopf Wnt signaling pathway inhibitor 3)
- DPP4 (dipeptidyl peptidase 4)
- DUSP6 (dual specificity phosphatase 6)
- FST (follistatin)
- FTH1 (ferritin heavy chain 1)
- GAGE3
- GATM (glycine amidinotransferase)
- GBP2 (guanylate binding protein 2)
- GPNMB (glycoprotein nmb)
- H1-2 (H1.2 linker histone, cluster member)
- HLA-DQA1 (major histocompatibility complex, class II, DQ alpha 1)
- HLA-DQB1 (major histocompatibility complex, class II, DQ beta 1)
- HTRA1 (HtrA serine peptidase 1)
- ID4 (inhibitor of DNA binding 4)
- IDO1 (indoleamine 2,3-dioxygenase 1)
- IFITM1 (interferon induced transmembrane protein 1)
- IGFBP7 (insulin like growth factor binding protein 7)
- JCAD (junctional cadherin 5 associated)
- KCNMA1 (potassium calcium-activated channel subfamily M alpha 1)
- LGR5 (leucine rich repeat containing G protein-coupled receptor 5)
- MAOA (monoamine oxidase A)
- MEIS2 (Meis homeobox 2)
- MMP1 (matrix metallopeptidase 1)
- MPP1 (MAGUK p55 scaffold protein 1)
- MXRA7 (matrix remodeling associated 7)
- NTS (neurotensin)
- PCK1 (phosphoenolpyruvate carboxykinase 1)
- PDGFRA (platelet derived growth factor receptor alpha)
- PECR (peroxisomal trans-2-enoyl-CoA reductase)
- PLS3 (plastin 3)
- POSTN (periostin)
- PSPH (phosphoserine phosphatase)
- PTGS1 (prostaglandin-endoperoxide synthase 1)
- RCBTB2 (RCC1 and BTB domain containing protein 2)
- REG3A (regenerating family member 3 alpha)
- RPS4Y1 (ribosomal protein S4 Y-linked 1)
- RUBCNL (rubicon like autophagy enhancer)
- SEMA3A (semaphorin 3A)
- SERPINA1 (serpin family A member 1)
- SLC16A1 (solute carrier family 16 member 1)
- SLC4A4 (solute carrier family 4 member 4)
- SLC6A8 (solute carrier family 6 member 8)
- SST (somatostatin)
- STC1 (stanniocalcin 1)
- TCTN1 (tectonic family member 1)
- TFPI2 (tissue factor pathway inhibitor 2)
- TMEM158 (transmembrane protein 158)
- UCHL1 (ubiquitin C-terminal hydrolase L1)
- VCAN (versican)
- VNN1 (vanin 1)
- ZSCAN18 (zinc finger and SCAN domain containing 18)

Decreased expression (133):
ABCF3, ADNP, AGR2, AP5M1, APPBP2, ARHGEF3, ASF1A, ASNSD1, ATP1B1, BAG3, BAG5, BAMBI, CA12, CCNA2, CCNB2, CCNF, CDC123, CDC25A, CDC42EP4, CDCA4, CDK7, CDKN3, CEBPA, CHERP, COIL,
CRK, CSK, CSTF1, CXCL12, DCLK1, DCPH1, DNAJB1, EAPP, ESR1, EZH2, FASTKD5, FEM1B, FOXA1, FOXJ3, FOXO3, GABPB1, GATA3, GDI2, GEMIN4, GLOD4, GOSR1, GTPBP4, HEATR1, HSPA14, HSPA8,
HSPB8, IDI1, IER3, IGF1R, IMP3, ISG20L2, KIF5B, KRT15, KRT7, LDLRAD4, MAX, MCM10, MED13, MGAT2, MOB4, MREG, MSMB, MTPAP, MYBPC1, MYC, NET1, NFIB, NFKBIA, NGDN, NOL11,
NOP56, NPY1R, NR2F2, NRIP1, PARP2, PATZ1, PBK, PCLAF, PCNA, PDS5B, PHF20, PIK3R1, PLEKHF2, PLPP3, PNN, POLE2, POLG2, PPIG, PPM1D, PRC1, PRP4K, PSMD12, PTGDS, PUF60, PUM1,
RAB14, RANBP2, RNF139, RPL36AL, RPP38, S100P, SERPINB3, SERPINB5, SETD5, SFPQ, SLC19A2, SOX4, TACSTD2, TASOR2, TBC1D9, TBP, TFAP2C, TFB2M, TFF1, TIMM9, TLE1, TPD52L1, TRAPPC3, TRIAP1, TSKU,
TSPYL5, TXLNA, UGCG, USP22, VCPKMT, XBP1, ZMYM2, ZNF146

Gene list: BRD-A68009927_-666_MCF7_24.0_h_10.0_um
